Organism: Homo sapiens
Source: CM4AI KOLF21J CRISPRi Gene Perturbation Atlas, Harmonizome

Up-regulated genes (223):
ACKR5, ACOT1, ACP7, ACTL8, ADAM12, ADAM2, AHCYL1, AIRE, AKNAD1, ALAS2, ALG10B, ALOX15B, ANKRD55, APLNR, ARHGAP15, ARHGAP30, ARL8B, ARMC9, ARSI, ATF7IP, ATP6V0D1, BARX1, BEAN1, BEND6, BHLHA15,
C16orf54, C16orf86, C17orf113, C18orf63, C1orf202, C5AR1, C5orf46, CA7, CATSPERQ, CCDC198, CCDC39, CCDC50, CD200R1L, CD37, CDHR5, CDKL4, CDKN2B, CEACAM20, CFAP126, CFAP54, CHD5, CIB4, CISD3, CLEC19A, CLIC1,
CLIC2, CLNK, CNDP1, CNTN3, COL1A2, COL23A1, COL28A1, COX7B, CPSF4L, CRAT, CSAG2, CSTL1, CTSC, CXCR2, DCLK2, DNAI1, DOT1L, DPRX, DRC5, EDEM3, EIF4G2, ENTHD1, EPN3, ERAP2, FAM131C,
FAM86B2, FGF9, FIBIN, FNDC1, FZD2, GABRR2, GBA3, GJA9, GPR107, GPR83, GPRC6A, GRHL3, GUCY2F, HGD, HLF, HMX2, HNF1B, HRH4, HSPG2, HYLS1, IL23A, IMPG1, INHBC, INHBE, IRX4,
ITGA11, ITK, JKAMP, KCNE1, KCNK15, KCTD11, KLK14, KRTAP13-4, LAMB3, LDHC, LEF1, LIG4, LINGO3, LOC124903372, LPAR5, LRRC36, LRRC43, LST1, LY6G5C, MAPK11, MGAM, MISP, MMEL1, MORN5, MPIG6B,
MRPL52, MRPL53, MRPS18A, MS4A6E, MTHFS, MTX3, MUC4, MUSTN1, MYCT1, MYOC, MYOZ1, NKX6-2, NOTCH3, NPPA, NPTXR, NR5A2, NSUN4, OLIG3, OPRK1, OR14A16, OTP, OTX1, OXCT2, OXER1, P2RX1,
PCDHA8, PCGF2, PDCL2, PDLIM3, PGAM2, PGBD4, PHACTR3, PHYHIPL, PIH1D2, PLA2G2A, PLCD4, PLET1, PLPPR3, POMC, PPP1R3G, PPP2R2A, PRCD, PSMB9, PTGER4, PWWP2B, PXT1, REM2, RGS4, RS1, RSPO1,
RTP1, RUBCNL, RUFY4, SDS, SERPINA10, SERPINB8, SHC2, SHOX2, SLC2A2, SLC4A11, SLC52A1, SLC5A8, SLC6A4, SMIM47, SMPD3, SNTN, SPINK14, SPINT4, SPMIP10, SPN, SPRY3, STEAP4, TBX20, TBXA2R, TENT5D,
TGOLN2, TIMD4, TMEM128, TMEM139, TMEM87A, TMIE, TMPRSS13, TMPRSS5, TNS4, TRIM69, TRPM7, TSHZ1, TSPAN31, TUBA1B, TUBB1, UBXN11, USP17L2, VPS53, WFDC1, XYLB, ZBTB8A, ZC2HC1B, ZNF837

Silenced gene: MTFR2
